STK25 knockdown 96h HT29
Homo sapiens, Enrichr library L1000 Kinase and GPCR Perturbations

Set type: genes differentially expressed after knockdown, knockout, mutation or overexpression of the named gene
Resource: https://clue.io/

Up-regulated or higher (300):
A4GALT, ABCD2, ABCG4, ACOT11, ADAM28, ADAMTS9, ADAMTSL2, ADGRB3, ADO, ADRB3, AFF3, AGFG2, AKIRIN2-AS1, ALDH3B2, ALDOAP2, ALLC, ALOX12B, ANGEL1, ANKRD36BP2, APBB2, ARHGEF11, ARHGEF12, ARNT, ASIC3, ATP1A3,
ATP6V0A1, ATP6V0B, B3GALT1, B3GALT5, B3GAT3, B3GNT1, B4GALT4, BCL2, BLZF1, BMPR1A, BTNL3, C2orf72, CADM4, CADPS, CAMKMT, CANT1, CARD14, CBLB, CC2D1A, CCDC181, CCDC85C, CCPG1, CCT8L2, CDC42EP2, CDH9,
CDK5R1, CDKN1A, CDX2, CDY1, CEP112, CEP162, CEP290, CER1, CES1, CFTR, CHRNB4, CIRSR, CMKLR1, CNTN6, COQ8B, CT62, CYP2W1, DDR1-DT, DNAJC4, DNASE2B, DNM1, DOP1B, DPAGT1, DTNB, DYNC2LI1,
EBF2, EEF2, EGF, EIF4G3, ENGASE, EPS8L3, ESRRA, EVI5, EXD2, FAH, FAM224A, FARSA, FBRS, FLJ20712, FLJ42627, FRK, GABRG3, GARNL3, GFOD1, GLP1R, GLRA1, GM2A, GNAS, GNG3, GOLGA6A,
GP5, GPATCH8, GPR135, GPR20, GRIK5, GRIN2C, GRK4, GRN, GTPBP1, HABP4, HARS1, HR, HRH2, HRH4, HSD17B3, HSPA12A, IBTK, IGF2R, IGSF9B, IL5RA, INKA2, IQSEC2, IST1, KCNK10, KLHL18,
KLK15, KPNA6, LAMA1, LHCGR, LILRB5, LINC00328, LINC00474, LINC01587, LINC01711, LMAN2, LMF1, LMO1, LMO7, LOC100130741, LOC100507284, LOC145678, LOC1720, LOC202181, LOC257152, LOC57399, LOC647070, LRFN3, LTB4R, MAP1A, MAP2K5,
MAP3K9, MAPK8IP3, MCF2L2, MCOLN1, MIA2, MIEF1, MNX1, MPC2, MS4A5, MSH3, MTMR8, MUL1, MVK, NCOA2, NDUFV1, NELFA, NFKBIL1, NIPAL2, NIPSNAP1, NPR2, NSD3, NUDT7, OPRD1, OTUD7B, PART1,
PCDH1, PCDHGA11, PCDHGB6, PDE3A, PDPK1, PFKFB2, PHF14, PHF3, PKD1L1-AS1, PKDREJ, PKNOX2, PLOD3, PLXNB3, PMS2P4, PNPLA2, POFUT2, POU2F1, PPARD, PPFIBP2, PPP2R5B, PPP4R4, PRKAA2, PRKAG2, PRKCSH, PRKN,
PRUNE1, PSMD4, PTDSS2, PTENP1, PTPRF, RAB11FIP2, RALGPS1, RARB, RBM26, RBM6, RNF208, RNF32, ROR1, RPL17, RPS2, RRBP1, RUNX2, SCAMP1, SCAPER, SCARB1, SCN11A, SCN7A, SEMA4F, SEMA4G, SERPINB13,
SFSWAP, SH3GL1, SH3GL3, SIGLEC5, SIK2, SLC13A4, SLC22A13, SLC26A6, SLC2A11, SLC35F6, SLC6A11, SMIM14, SMR3A, SNTG2, SNW1, SNX13, SPATA1, SPTLC3, SRPK2, ST3GAL5, STAMBPL1, STK38, STXBP1, TAF7L, TBKBP1,
TCL6, TCP10L, TECPR2, TEX12, TJP3, TK2, TLL2, TLX2, TMEM156, TMEM8B, TNNI3K, TNRC6B, TOP3B, TP53AIP1, TP63, TPSD1, TRGV5, TRIM3, TRIM48, TRIM62, TRIP11, TRPM3, TTLL3, TTTY2, TUBA8,
TUBAL3, TUBG2, TUG1, ULK1, UNC93A, USH2A, USP47, VENTXP1, VHL, VPS13B, WDR25, YIPF1, YTHDC2, ZBTB7A, ZER1, ZFHX2, ZFPL1, ZMYND8, ZNF23, ZNF280A, ZNF484, ZNF749, ZNF768, ZSCAN5A, ZSWIM8

Down-regulated or lower (300):
AARS1, ACRV1, ADCY1, ADCYAP1R1, AFF2, AGTR2, AIMP2, AKAP5, AMOT, ANGPT4, ANTXR1, ANXA7, AP4S1, APBA1, APOF, ARHGAP10, ART1, ATAD3A, ATAD5, ATG4B, ATP11A, ATXN7L1, AURKA, AVPR1A, BCS1L,
BIRC5, BMP3, BMP8A, BOK, BRF1, BUB1, C2CD5, C3orf36, CACNB1, CACNG5, CACYBP, CAT, CCDC87, CDC25C, CDC45, CDCA8, CDH20, CDK2, CDKL5, CDKN2A, CDT1, CDX4, CEBPB, CENPS, CHAT,
CHRNE, CLDN11, CRYGA, CST8, CUL3, CYP2A7P1, CYP3A43, CYP7B1, DAB1, DARS2, DELEC1, DENND2D, DERA, DGKE, DGKQ, DHFR, DIAPH2-AS1, DLGAP1, DNM1L, DOCK10, DRICH1, DSCC1, DTYMK, E2F1, EEF1A1,
EEF1B2, EEF1G, EEF2KMT, EIF4E2, EIF5, ELP6, ENOPH1, EPCIP, ESPL1, EXOSC1, EXOSC2, FABP5, FAM149B1, FAM204A, FANCA, FARS2, FBXL18, FGF16, FGF22, FGF23, FLJ13224, FOXL1, FOXN1, FOXN3-AS2, FRMD8,
FSHR, FSTL4, G3BP1, GABPB1, GABRA3, GABRR2, GART, GINS3, GPR75, GRIA4, GRIN2B, GRM1, GSK3A, GSN-AS1, GTSE1, H1-1, H2AP, H3-4, H3C6, H4C2, H4C6, HAT1, HAUS5, HDLBP, HJURP,
HNRNPD, HRC, HSD17B11, HSPB1, HTR4, IGHG1, IL17RC, IL21, ILKAP, INCENP, INO80D, INPP5K, INSRR, INTS15, JMJD4, JPT2, KCNA2, KCNC4, KIF20A, KIF2C, KIR3DX1, KMT2D, KRTAP5-9, LAP3, LCAT,
LDB3, LHX5, LLPH, LOC100130354, LOC100131825, LOC100287483, LOC51145, LOC729164, LOC79999, LOXL3, LPAL2, LSM5, LSR, LTC4S, LYZL6, MASP1, MCF2, MCM3, MCM5, MCM6, MED25, MKRN7P, MOB1A, MOS, MPL,
MPP3, MRPS16, MSH6, MTERF4, MTHFD2, MTNR1A, MTNR1B, MYCNOS, NCAPH, NCAPH2, NEMP1, NPHS1, NPY2R, NUP188, NUP50, OCLM, OPRL1, OPRM1, OR12D3, OR1A1, OR2H2, OR5I1, OR6A2, OR7A17, OR7C1,
PARD6B, PARP1, PARP2, PAX3, PCBP2, PCDHA2, PCDHGC3, PCNA, PDE7B, PDGFB, PITX3, PLA2G2E, PLK4, POLD1, POLE, POP1, POP4, POU3F3, POU6F2, PPP1R7, PRAMEF11, PRAMEF12, PRDM9, PRIM1, PRO2964,
PRR34, PSG11, PSMA6, PTPN1, QPCTL, RAD51, RAD54L, RAI1, RARG, RFX1, RHO, RNF216, RNPEPL1, RPA1, RPL21, RPL23A, RPL30, RPL32, RPL9, RPLP0, RPS10, RPS15A, RPS24, RPS3A, RPS6,
RTEL1, S100A4, S100A5, SAMD4A, SCLY, SCNN1G, SLC12A4, SLC25A30, SLC66A3, SLC9A7, SMAD9, SMC4, SNRPD1, SP3P, SPP2, SPR, SRCAP, STK25, TAL1, TAP2, TAS2R7, TBCD, TBL1Y, TEX13A, TEX13B,
TEX28, TIMELESS, TMEM109, TMEM97, TMLHE, TOP3A, TRADD, TRMO, TRMT61A, TROAP, TYMS, USP22, UTP25, WNT16, WNT6, WRNIP1, XCR1, ZMYM6, ZNF142, ZNF208, ZNF235, ZNF280B, ZNF460, ZNF507, ZW10
